Organism: Mus musculus
Source: Enrichr library RNAseq Automatic GEO Signatures Mouse
Set type: genes differentially expressed between conditions of a GEO RNA-seq study

Up-regulated or higher (249):
1700003F12Rik, Abhd17a, Abhd8, Acaa1a, Acbd6, Adissp, Ak8, Akt1s1, Alkbh7, Alms1-ps2, Amdhd2, Ap2s1, Dok1, Atox1, Atp5f1d, Atraid, B4gat1, B9d2, Bad, Bola1, Borcs6, CAAA01147332.1, Ccdc124, Ccdc85b, Ccl24,
Cd40, Cdc42ep4, Cdhr2, Cdk2ap2, Cebpd, Cebpe, Chpf, Ckb, Cmtm7, Comtd1, Coq8b, Cox6a1, Cox8a, Creld1, Cst3, Cyp11a1, Cyth2, D830039M14Rik, Dapk3, Def6, Dgcr6, Dhrsx, Dmrta2, Dohh, Dok3,
Dusp28, Ebp, Edf1, Eif2b2, Eif3f, Eif6, Emc10, Emp3, Endog, Eno3, Epop, Exosc4, Exosc5, Fam110a, Fam89b, Fars2, Fbxl15, Fmc1, Folr1, Ftsj1, Gadd45gip1, Galk1, Gdf15, Gemin7, Gm10039,
Gm10156, Gm10420, Gm11353, Gm11478, Gm12182, Gm12416, Gm13464, Gm13882, Gm15599, Gm18584, Gm2a, Gm43096, Gm5305, Gm5617, Gm6316, Gm6443, Gm6467, Gm6741, Gm7666, Gm8662, Gm8984, Gm9013, Gmpr, Gnb1l, Gpsm3,
Grhpr, Grina, Gsn, Guk1, H2ac18, H2ac19, H2aj, H2ax, H3c15, Hacl2, Hgh1, Hmg20b, Hmgcl, Hsd17b8, Hspa1a, Ier2, Ino80b, Irf2bp1, Isoc2b, Junb, Jund, Klc3, Klf16, Kti12, Lmna,
Lsm2, Lsp1, Macrod1, Maf1, Map1lc3a, Map2k2, Map3k10, Mcrip1, Metrn, Mif, Mospd3, Mrpl12, Mrpl17, Mrpl34, Mrpl43, Mrps30, Mrps34, Mustn1, Mvb12a, Mvd, Mzt2, N4bp3, Naga, Ncbp2as2, Ncf2-rs,
Nherf1, Nkx1-1, Nme4, Nr2f6, Nudt8, Oaf, Ogfod3, Id3, Orai1, Osgep, Ovca2, Palm, Pcif1, Pdlim4, Pex39, Pgls, Pgp, Pmf1, Pmm1, Pnkp, Pnpo, Pop5, Ppdpf, Ppp1r35, Ppp2r3d,
Prnd, Ptms, Ptpn18, Rab11b, Rabac1, Rbm42, Relb, Rex1bd, Riox1, Rnaseh2c, Rnasek, Rnd2, RP24-78F23.1, Rpl19-ps11, Rpl27, Rpl9-ps6, Rpp25l, Rps10-ps2, Rps2, Rps28, Rps8-ps1, Rundc3a, Sapcd2, Scand1, Sco2,
Sdsl, Selenom, Sertad1, Sgf29, Shkbp1, Sigirr, Smdt1, Smim12, Sox12, Spi1, Spr, Sqstm1, Ssbp4, Sult2b1, Syngr2, Taf10, Tbc1d10a, TCTE3, Tgfb1, Thap7, Timm10b, Timm50, Tle5, Tm7sf2, Tmem120a,
Tmem158, Tmem160, Tmem238, Tmem254, Tmem51, Tonsl, Tpgs1, Tpi1, Trir, Trmt112, Tspan17, Ubald2, Ufsp1, Ugt1a1, Vegfb, Wdr83os, Wnt6, Yipf3, Zfp444, Zfp524, Zfp593, Zfp622, Zfp771, Znhit2

Down-regulated or lower (250):
9930111J21Rik2, A330044P14RIK, Abca1, Abce1, Abi1, Aff4, Agps, Agtpbp1, Aldh6a1, Alg10, Ap3m1, Ap4e1, Arfgef1, Arl5b, Asah2, Atp6-ps, AW549877, Azi2, Azin1, B230219D22Rik, Bcl2, Bltp3b, Bmp2k, Btaf1, Btbd8,
C1galt1, Cab39, Cbfb, Ccdc50, Ccdc77, Ccng1, Ccser2, Cd209c, Celf2, Ces2b, Chmp1b2, Chuk, Prn, Cnga3, Cnot6, Cntnap1, Cpne9, Crbn, Creb5, Csnk1g3, Ctdspl2, Cul2, Dclre1a, Ddx3x, Dennd1b,
Dennd6a, Diaph2, Dnajc1, Dnal1, Dock11, Dtl, Edem3, Eeig2, Ehbp1, Elf1, Ell2, Eml6, Eps8, Ercc6l2, Esyt2, Fancb, Fli1, Fyco1, Galnt1, Gm10521, Gm11410, Gm11427, Gm14048, Gm14308, GM21897,
GM28285, Gm28438, Gm44715, Gmfb, Greb1, Guca1b, H2bc23, Hif1a, Hmga2, Hmgxb4, Hmmr, Hsd3b2, Hspa13, Ids, Ikzf5, Il1rl1, Ints2, Ipo7, Itch, Itsn2, Jade1, Jmy, Kbtbd7, Kdm6a, Khdc4,
Klf6, Klhl2, Kpna4, Lats1, Lgalsl, Lims1, Lin54, Lpgat1, Lpp, Lypla1, Malt1, Man1a2, Man2a1, Map3k2, Mast4, Mctp1, Mdfic, Mef2c, Mier3, Mims1, Mitf, Atr, Mmgt1, mt-Atp6, mt-Atp8,
Mtdh, Mtpn, Myo5a, Myo9a, N4bp2, Ncoa7, Nek7, Nipa2, Nr1d2, Nr3c1, Nudcd1, Orc2, Otud4, Pank3, Papola, Pdcd10, Pde6b, Pdp1, Pgm2l1, Phf21b, Phlpp2, Pi4k2b, Pign, Pigw, Pik3c2a,
Pik3r3, Pira1, Plcxd2, Pnrc2, Pofut4, Poglut3, Polr1f, Ppp1cb, Ppp3cb, Ppp4r1l-ps, Prkaa2, Ptp4a1, Pum2, Purb, Rab39a, Rab8b, Rap2c, Rccd1, Rictor, Rlf, Rnf207, Rnf32, Rnft1, Rpl15-ps3, Sbno1,
Scaper, Scyl2, Seh1l, Selenop, Selenot, Serac1, Serp1, Serpinb9, Shoc2, Sinhcaf, Slc16a6, Slc25a36, Slc30a4, Slc35a3, Slc36a4, Slc4a7, Snap23, Snx10, Spice1, Spred1, Srsf1, Stag1, Stau2, Strn, Taf2,
Tbx20, Tcea1, Tektip1, Tiparp, Tlr4, Tmed7, Tmem123, Tmem168, Tmem245, Tmem38b, Tmx3, Trim59, Trpm7, Trps1, Tsga10, Ttn, Ube2g1, Ubxn2a, Usp1, Usp31, Usp32, Vav3, Vps26a, Vps35, Wapl,
Washc4, Xiap, Xkr6, Yaf2, Yy2, Zbtb49, Zdhhc2, Zfp109, Zfp24, Zfp26, Zfp281, Zfp383, Zfp451, Zfp597, Zfp617, Zfp655, Zfp664, Zfp715, Zfp809, Zfp867, Zfp868, Zfp968, Zgrf1, Zkscan8, Zmym1

Set: Memory-Like Micoglial Bv-2 Immortalized GSE137741 1
Study: GSE137741
